# FBXW11

Organism: Homo sapiens
Source: CM4AI KOLF21J CRISPRi Gene Perturbation Atlas, Harmonizome

Up-regulated genes (206):
GCM2, HPX, DUOXA1, DUSP29, CLEC11A, CAPS, KLF2, ANKRD62, TBPL2, ZNF414, ENDOU, DPF3, DOK7, SIK3, TBC1D10C, SMIM47, BMP3, TFEB, GCKR, UPK3A, ITGAD, KRT17, ABCA13, GC, TLR8,
ZNF396, CHEK1, MIS12, CEACAM16, CLEC18A, DAPP1, CCDC82, C19orf18, GLI2, CYB5D2, MTBP, FKBP2, ODF1, URAD, ACSM5, PPDPFL, CNOT2, CD27, PRELP, GOLGA6A, SLC2A2, ATG9B, TCEAL3, HSPB6, SLC17A6,
CACNG2, UCN2, ABCA9, GFI1B, HCRT, TMEM278, P2RX3, SLC29A3, AQP3, TRIM17, MPL, LSM10, GPRC5D, ALOXE3, DUT, CXCR3, TMEM40, SLC22A14, ANKRD30B, SARS2, PSMB9, RNPS1, CD34, HSPB9, ITPKA,
C10orf67, PLCD4, MAB21L2, ZNF506, IL23R, C2orf66, PSG2, OR2J3, SGPP2, PSMD3, COMMD6, DUXB, LILRA4, SLC27A2, TERB1, TAS2R5, PNOC, GPR22, LPA, MBOAT4, C1QL2, EBI3, CEACAM5, FAM177B, C4A,
MYOT, OR14A16, SPDYC, ZIC2, ANO10, ZEB2, PTGES3L, KNG1, UQCRC1, FAM240C, P2RX7, LPO, APOL1, MYT1L, DYNAP, CPLANE2, PLA2G4B, SLC36A2, ASAH2, PIK3IP1, OR1A1, ABI3BP, GZMM, TOM1L1, GUSB,
SERPINB4, MYO16, WDR93, PPM1E, ATP10B, IL31RA, CRYGB, C20orf202, CATIP, ZNF384, LVRN, SMLR1, ZNF311, GSC2, CALR3, DDX53, CEACAM8, INHBC, NR1I2, PCDHB11, SEPTIN14, PRSS54, THAP8, PNMA6F, TPSD1,
MOB1B, AVP, PGC, NYAP1, PTK6, LACTBL1, MYL3, NCCRP1, PCDH8, ARV1, PRPH2, WNT7A, NCOA3, CX3CR1, TECRL, PRPH, TAS2R39, RASSF6, FOXD2, RGL4, NPPA, MISP3, VDR, RAPH1, NLRP6,
KIF27, SYT5, ALDH3B1, TEX19, ZNF99, TEKT2, TRIM15, PARP15, PPFIA2, ZNF24, PHOSPHO1, LAMP3, DNAAF1, KCTD5, CSMD3, PSMA8, C13orf46, CLEC6A, CIMAP2, KCNJ9, TPTE, MMP12, OTP, ZNF662, MPDU1,
GAST, GRIN2A, SLC25A31, NRN1, LGALS4, HIC1
